# CPC014 A375 6H-BRD-K63068307-10.0

Organism: Homo sapiens
Source: Enrichr library LINCS L1000 Chem Pert
Set type: genes differentially expressed after treatment with a drug or compound
Resource: https://clue.io/

Up-regulated or higher (39):
- NCR3 (natural cytotoxicity triggering receptor 3)
- ANGPT2 (angiopoietin 2)
- CCDC40 (coiled-coil domain 40 molecular ruler complex subunit)
- FERMT2 (FERM domain containing kindlin 2)
- MEIS3P1 (Meis homeobox 3 pseudogene 1)
- DCP1A (decapping mRNA 1A)
- GAR1 (GAR1 ribonucleoprotein)
- ASPN (asporin)
- CAPG (capping actin protein, gelsolin like)
- DCUN1D4 (defective in cullin neddylation 1 domain containing 4)
- AHCYL2 (adenosylhomocysteinase like 2)
- CALCRL (calcitonin receptor like receptor)
- ENDOU (endonuclease, poly(U) specific)
- HFE (homeostatic iron regulator)
- HDGFL3 (HDGF like 3)
- OXA1L (OXA1L mitochondrial inner membrane insertase)
- MTMR7 (myotubularin related protein 7)
- MISP (mitotic spindle positioning)
- BLOC1S1 (biogenesis of lysosomal organelles complex 1 subunit 1)
- BBS4 (Bardet-Biedl syndrome 4)
- CTSE (cathepsin E)
- ATP5PD (ATP synthase peripheral stalk subunit d)
- ERBB3 (erb-b2 receptor tyrosine kinase 3)
- CCDC33 (coiled-coil domain containing 33)
- DNAJB4 (DnaJ heat shock protein family (Hsp40) member B4)
- HESX1 (HESX homeobox 1)
- ARFGAP1 (ARF GTPase activating protein 1)
- SYNRG (synergin gamma)
- KCNJ12 (potassium inwardly rectifying channel subfamily J member 12)
- FBXO9 (F-box protein 9)
- APMAP (adipocyte plasma membrane associated protein)
- ALG12 (ALG12 alpha-1,6-mannosyltransferase)
- H2BC8 (H2B clustered histone 8)
- HTRA1 (HtrA serine peptidase 1)
- EIF1AX (eukaryotic translation initiation factor 1A X-linked)
- MAP2K2 (mitogen-activated protein kinase kinase 2)
- HLA-DRA (major histocompatibility complex, class II, DR alpha)
- NBR1 (NBR1 autophagy cargo receptor)
- KAZALD1 (Kazal type serine peptidase inhibitor domain 1)

Down-regulated or lower (39):
- CAT (catalase)
- PPP1R7 (protein phosphatase 1 regulatory subunit 7)
- C6orf62 (chromosome 6 open reading frame 62)
- NTRK3 (neurotrophic receptor tyrosine kinase 3)
- CCL18 (C-C motif chemokine ligand 18)
- CA12 (carbonic anhydrase 12)
- ELAVL4 (ELAV like RNA binding protein 4)
- JMJD7 (jumonji domain containing 7)
- BATF (basic leucine zipper ATF-like transcription factor)
- UBE3C (ubiquitin protein ligase E3C)
- DNAJC6 (DnaJ heat shock protein family (Hsp40) member C6)
- CDKN1A (cyclin dependent kinase inhibitor 1A)
- CADM4 (cell adhesion molecule 4)
- ALDOB (aldolase, fructose-bisphosphate B)
- DSG2 (desmoglein 2)
- H2AC11 (H2A clustered histone 11)
- ETF1 (eukaryotic translation termination factor 1)
- CAPZB (capping actin protein of muscle Z-line subunit beta)
- AMZ2 (archaelysin family metallopeptidase 2)
- PTGDR (prostaglandin D2 receptor)
- CDC14A (cell division cycle 14A)
- DNAJC1 (DnaJ heat shock protein family (Hsp40) member C1)
- HADHA (hydroxyacyl-CoA dehydrogenase trifunctional multienzyme complex subunit alpha)
- C14orf93 (chromosome 14 open reading frame 93)
- CPNE6 (copine 6)
- PTPRC (protein tyrosine phosphatase receptor type C)
- RITA1 (RBPJ interacting and tubulin associated 1)
- NHLRC2 (NHL repeat containing 2)
- CRTAP (cartilage associated protein)
- FSD1 (fibronectin type III and SPRY domain containing 1)
- AFF1 (ALF transcription elongation factor 1)
- MELK (maternal embryonic leucine zipper kinase)
- CYP51A1 (cytochrome P450 family 51 subfamily A member 1)
- BABAM2 (BRISC and BRCA1 A complex member 2)
- COIL (coilin)
- NOP14-AS1 (NOP14 antisense RNA 1)
- DKC1 (dyskerin pseudouridine synthase 1)
- HSPH1 (heat shock protein family H (Hsp110) member 1)
- HUS1 (HUS1 checkpoint clamp component)
